CPC006 SW948 6H-py 7715-11.1
Homo sapiens, Enrichr library LINCS L1000 Chem Pert

Set type: genes differentially expressed after treatment with a drug or compound
Resource: https://clue.io/

Up-regulated or higher (33):
DPYSL4, TGFBR2, TIMP3, PPIA, APBA1, DYNC1LI2, IMPDH1, MPP3, WSB1, NR0B2, PGAM1, DDR1, AGER, ITCH, PATJ, ARID4B, PPFIBP2, TFPI, CLCNKB, NEU2, CDK8, PDE4DIP, PPP2R5D, KIAA0894, ORC1,
PWP1, KDM3A, CFAP68, TBX10, ADAMTS8, PLPBP, TANC2, HUNK

Down-regulated or lower (20):
AP3S2, AQP1, ARL3, ASAP3, ATP6V1D, B3GALT1, BNC2, CCDC40, CD33, CENPM, DCUN1D4, ERBB3, ETHE1, EXOC6B, GABRR2, GOLPH3L, HEMK1, IGF2R, IKBKE, NOP14-AS1
